Organism: Homo sapiens
Source: Enrichr library Old CMAP
Set type: genes differentially expressed after treatment with a drug or compound
Resource: http://www.broadinstitute.org/cmap/

Up-regulated or higher (100):
ABHD3, ABHD4, ACRV1, ADM, AFF2, AKR1C1, AKR1C2, ALOXE3, ARG2, B4GALNT1, BORCS6, C2, C22orf31, CALD1, CDK5R2, CDKN1C, CEL, CHRNA5, CITED1, CLU, CRYAB, CSHL1, CTBP2, CYP39A1, DDIT3,
DIO2, DNAJB1, DNAJB2, DNAJB4, DNAJB9, DUSP1, EGR1, EGR4, EZH1, FERMT2, FGF5, GABARAPL1, GABRG3, GCNT3, GPR15, GRK4, HDAC6, HEG1, HLA-DRB4, HMOX1, HSD17B7, HSPA1L, HSPA4L, HSPA6, HSPB1,
HSPB8, HSPH1, ICOSLG, IL33R, IL7R, INSIG1, JUND, KANSL1L, KIAA0513, KLF2, KLF7, LCAT, LDLR, LGSN, MACO1, MAFG, MATCAP2, MIR22HG, NEAT1, NRCAM, NRP2, OSGIN1, OXTR, P4HA2, PALM,
PDGFA, PDLIM5, PGF, PHOX2A, PRKD1, PVR, RAB30, RGCC, RHOB, RIT1, RPA4, SAMD4A, SAT1, SERPINH1, SLC7A11, SPHK1, SPHK2, SQSTM1, SRRT, STYK1, TEX14, TRIM2, TTLL7, TULP3, ZFP36

Down-regulated or lower (100):
AFAP1, AKAP5, APOBEC2, APOLD1, ARL14, BBC3, BCAS3, BCL11B, BCL2A1, C1orf105, CCN3, CCNA1, CD2AP, CFAP45, CHRNA9, CLDN14, CNTRL, COPZ2, CXCL1, CXCL2, DPY19L2P2, E2F8, EDIL3, EHF, EPN3,
EREG, FAAP24, FARP2, FBXO31, FBXO5, FKRP, G0S2, GLB1L, GLCE, GPR19, GPR21, GRAMD1B, H1-0, H1-4, HELLS, IFIT1, IFIT2, IL1B, IL33, IL7, IRF2BP1, KCNN4, KLRG1, LMO2, LOC257152,
LRRK1, LY6G5C, LYPD1, MKS1, MRTFB, MXD3, NFKBIA, NNMT, NOL10, NT5M, ODF2, OLFML2B, OVGP1, PADI1, PALMD, PDE12, PLAU, PLPP3, PPARG, PPP2R3B, PRB3, PRR15L, PTGFR, PTGS2, PTX3,
RIBC2, RIPK4, RNF39, RUNX1-IT1, SAYSD1, SERPIND1, SLITRK5, SMA4, SUV39H2, SYTL2, TARS2, TBL1XR1, TCTN2, TENM4, THNSL1, TLR2, TNFSF15, TRAC, TXK, TXNIP, VEZT, ZBTB33, ZNF253, ZNF33B, ZNF639

Gene list: withaferin A-3819
